Gene list: Tamoxifen-2.5 mg/kg in Corn Oil-Rat-Liver-1d
Species: Rattus norvegicus
Database: Enrichr library DrugMatrix
Set type: genes differentially expressed in rat or human cells and tissues after a compound
Resource: https://ntp.niehs.nih.gov/drugmatrix/

Up-regulated or higher (311):
Anpep, Pgk1, Amacr, Mst1, Ptgr1, Tmbim6, Aldh6a1, Manf, Bckdhb, Ces1e, Cavin3, Proc, C9, Adhfe1, Enpp2, Nudt7, RGD1561181, Rnf139, Net1, Cyp2c22, Crym, Cpt1a, Agt, Zfyve21, Fh,
Sccpdh, Stard10, Magt1, Sephs2, Canx, Rps8, Srsf11, Pole4, Hao2, Immt, Crot, Mgmt, Ankrd46, Tmem14c, Kiaa1191, Mrpl18, Tprg1l, Atp5mc1, Psmc5, Aldh3a2, Ybx3, Cnn3, Nedd4, Gys2, Itih3,
Ugp2, Hspa5, SULT1C1, Gnpnat1, Lrp11, Pcyt2, Dmgdh, Pdia3, Alas2, Pck1, Sult1e1, Dnaja2, LOC498277, Hibadh, Pdpk1, Hnrnpk, Swi5, Rps20, Ugdh, Ang, Slc25a20, Cdv3l1, Rnf5, Cfi, Cyp1a2,
Lamp2, Creg1, Serpina3n, Ahcy, Atp5pb, Baat, Sult2a1, Fmo1, Ndufb7, Atp5po, Cyp2c6, Fetub, Apcs, Sec11a, Tars1, Selenop, Adh4, Slc39a4, Gnb1, Bpgm, Alas1, Cyp2e1, Cd14, Eif3h, Tob2,
Bzw1, Eci3, Hadhb, Tpp1, Retsat, Tm4sf4, Znrf1, Shfl, Araf, Cpn1, Hhex, Nipsnap1, Cisd1, Hspa13, Apoe, Hspe1, Stradb, Txnip, Msl2, Serpina3c, Vmp1, G0s2, Cd63, Adamtsl4, Hoga1,
Mbl1, Nnt, Rps3a, Gc, Fabp7, Bet1, C4bpb, Aif1, Atp6v1f, Hsd17b2, Decr1, Mccc1, Srp72, Rack1, Bsg, Sert1, Cyp3a18, Cstb, Lcat, Scp2, Tmt1a, Mgst1, Rpl23, Nudt4, Tmem150a,
Acadm, Mgat3, Mpst, Vdac3, Tmem205, Apoa1, Optn, Snrpel1, Slc38a2, Bri3, Nupr1, Csde1, Cycs, Acadvl, Psat1, Lamtor2, Gnmt, Bcas2, Nherf1, Brd2, Pnrc2, HSD3B, Itih4, Plg, Npm1,
Gadd45gip1, Acsl1, Lgals8, Suclg1, Rps11, Vegfa, Prdx2, Rab5if, Hadh, Nr0b2, Rpl6, Sparc, Glyatl2, Ctsd, UGT1A6, Slc25a30, Hnrnpa1, Gda, Zfp36l1, Gjb1, Fth1, Churc1, Reep6, Pgrmc1, Hbp1,
Ncln, Pon2, Kmt2b, Pfdn5, Rpl10, Eef2, Ppp1cb, Eef1b2, C5l1, Prelid1, Slc6a13, Vps29, Alb, Degs1, Glul, Sar1b, Adh1c, Rdh5, Tmem183a, Pxmp4, Nudt21, Ca5a, Klf15, Ephx1, Spp2,
Puf60, Cdo1, Prph, Wbp1l, Ptgis, Rps10, Ctsc, Mal2, Mtch2, Insig2, Slc37a4, Farsb, Clpx, Imp4, Vdac2, Mag, Mterf4, Adh7, Cyp3a23-3a1, Dpys, Atp2b1, Stap2, Gadd45a, Cdc42, Atp6v1c1,
Hrg, Dcxr, Psma6, Esd, Fbp1, As3mt, P4hb, Ccl22, Bag1, Cp, Cpq, Akr1d1, Herpud1, Tmed2, Acaa2, LOC685548, Cpt2, Nit2, Alox15, Zfand6, Hspa8, Btf3, Eif4e, Orm1, Gckr,
Cbs, Fmo3, Pxmp2, Cops9, Hacl1, Abhd14b, Osbpl9, Icam1, Srd5a1, Rpl12, Tmcc2, Rpl32, Eif2s2, Actr10, Ilk, Usp2, Fah, Erlin1, Ube2v2, Tram1, Bcap31, Adi1, Cideb, Tpm4, Slc2a2,
Rps6, Otc, Rpl10a, Fgb, Sds, Psmd6, Gchfr, Pfkfb1, Serpind1, Nit1, Nr1h4

Down-regulated or lower (289):
Memo1, Rps15, Cyp4f6, Dhtkd1, Eif5b-ps1, Pah, Diaph1, Maob, Hmgn1, Tgoln2, Acads, Dnajc3, Ppp2ca, Ebp, Sult1a1, Sdhb, Npc2, Hnrnpm, Abi1, Ankrd13c, Zdhhc16, Atp5f1c, Ehhadh, Mtarc1, Napa,
Cxcl12, Micos10, Wsb2, Tollip, Abcc6, Psmc2, Galnt11, Prodh2, Acaa1b, Msmo1, Rbp1, Copa, Psmb3, Hmga2, Acsl4, Csrp1, Lhpp, Hexa, Rbm8a, Mrps33, Fabp1, Plbd2, Avpr1a, Uox, Rnf8,
Stac3, Polg2, CES5, Pmpca, Apoc1, Oas1k, Cox7b, Acly, Popdc2, Stmn1, Cyp2f4, Slc19a2, Zfp260, LOC302085, Cpeb4, Nedd8, Nfe2l2, Tmed7, Lman1, Rab38, Actl6a, Sigmar1, Akr7a3, Gars1, Ndufs7,
Gsta2, RGD1309362, Dnajc15, Timm8a1, Nlgn2, Mat1a, Pmvk, Tacr1, Copz1, Cd74, Hsd17b6, Kank1, Psmb7, Cox5a, Rbbp7, Mrps35, Cyp2a2, Cul3, Bkgd, Comt, Aifm1, Perp, Mtarc2, Gstp1, Samm50,
Ywhag, Prxl2b, Dgat2, Ndufa3, Pbld1, Mtor, Arhgef19, Dnase1l3, Mrpl41, Psmd13, Cyb5a, Ldha, Map2k5, C2, Acss2, Nop9, Pet100, Lrp1, Ctsf, Wfdc2, Mdh2, Pigr, Ca3, Vps51, Wbp2,
Wdr83os, Rarres2, Psma4, Atp5mc3, Ubl3, Fbxw5, Ephx2, Ppcs, Serpina3m, Ctsh, Psma5, Tmem256, Cops6, RGD1565157, Tbca, Cyp2c11, Ninj1, Gjd2, Vkorc1, Furin, Lypla1, Serpina10, Nr1h3, Enpp3, Usp5,
Ldhal1, Pecr, Mif, Pabir1, RGD1564906, Abcb11, Uso1, Cyp7a1, Col18a1, Akr1c14, Fads2, LOC120101643, Ttn, Nsdhl, Slc25a25, Gclc, Nedd4l, Ctdsp1, Nrep, Usp18, Cmpk1, Ppp4r3a, Fasn, Amfr, Psmb4,
Cth, Atp5mc2, Adora3, Selenof, Auh, Snx2, Sdc2, Gstt3, Myd88, Sub1, Akr1a1, Sptbn1, Tmem176a, Ddc, Calm2, Pdia5, Khk, Rnf10, Etf1, Glod5, Hp, Srsf5, Tsc22d1, Alcam, Pgam1,
Pon1, Dram2, C18h18orf32, Dpyd, Ethe1, Selenow, C4bpa, Tmem254, Gstm1, Mrfap1, Pts, St3gal6, Apoa2, Acat1, Rtcb, Echdc2, Fads1, Scarb1, Txn1, Acox1, Me1, Irf7, Abcb6, Acox2, Tpt1,
Ybx1, Helz2, Tubb4b, Pemt, Rcl1, Mvd, Tst, Uqcrc2, G6pc1, Mpc1, Acadl, Pigu, Insyn1, Emc10, Arap1, Litaf, Cdc50a, C3, Serf2, Ugt2b15, Psme1, Osgin1, Crat, Tmem97, Ndufa5,
Abhd2, Nme2, Myh9, Serping1, Tmed9, Rnls, Rnase4, Cpb2, Yipf1, H1f0, Papss2, Phb2, Mrps23, Pgap6, Rrp7a, Kcna2, Hsd17b10, Csad, Rdh11, Rpl39, Txndc15, Upb1, Azgp1, Sec23b, Adtrp,
Tbce, Emc3, Ppp1r3c, Tsku, Cops4, Pccb, Fyttd1, Pitpnb, Urod, Slc10a1, Hmgcs1, Use1, Fahd2a, Etfb
